# SRC_overexpression_276_GSE37428

Organism: Homo sapiens
Source: Enrichr library Kinase Perturbations from GEO
Set type: genes differentially expressed after knockdown, knockout, mutation or overexpression of the named gene
Resource: http://www.ncbi.nlm.nih.gov/geo/

Up-regulated or higher (300):
FBXL14, CGGBP1, FUT7, OBP2B, C11orf68, RPS6, COMMD8, HOATZ, PSMG2, ZNF770, MYF5, ZAR1, FIMP1, DDX3X, SERTAD2, SPMIP6, CWH43, SLC30A6, HCAR2, FAT3, HUS1, IFT54, KHDC3L, RPS18, METAP2,
CAD, TPGS2, DNM1, KCNK9, FGF5, ADRB1, ZNF275, CPNE2, FTCD, DEF6, POLR2J, ZC3H12C, TGFBI, PCBP1, ESPN, AP1M1, CADM1, FCRL1, RPL7A, COX6A2, CRLF2, POLD2, PUS3, SUB1, GAP43,
ADCY10, PTPRE, AGPAT5, NOL7, ARMC3, GRK6, ABHD10, POU2F2, H2AC21, CAV2, FAM20A, RPL10, SHD, RGS3, PTPA, CTNNAL1, SKIC8, DNER, KLF7, SLC2A7, ARMH3, PTPRZ1, GLIS1, RPL18A, DCLRE1A,
DNAH10, RPL31, PHF21B, CD47, PUS1, TRMT10C, ATAD1, PDS5B, SRD5A3, PPAT, PI15, PMS1, TNFSF13B, NRP2, LRGUK, ZNF771, RPL9, IFITM3, OR4D5, DEPDC5, LONRF2, NEDD9, DYNLL2, SGO2, RPL23,
DEK, HSPA9, CKAP2L, DNPH1, CLCA2, C1QBP, PPP3CB, OR5B3, UMPS, PSMF1, SRSF3, RAB21, CLGN, GSAP, BBS12, NUCLEOLIN, MINPP1, THAP12, EIF3E, PAICS, R3HDM2, TMEM45A, CORO1A, RNF145, CNFN,
RPS12, FKBP9, IL36G, MYBPC2, RPS4Y1, LSM8, EEF1B2, CHST2, LMF2, TEX30, KCNA3, TBX22, ZFPM2, TSPAN4, PRKAB1, MLX, HNRNPA2B1, CDKN2A, AMER2, POLH, KIF26A, FAT2, GALNTL5, PHKA2, RAB32,
CACNA1G, CYP3A7, TWIST1, AAMP, BTNL9, MAGEB18, PCBP2, RPS23, GOLGA7B, DHODH, SUFU, DUOX1, ITGAE, RPP14, PRKG2, MLH3, DCAF8, PPP6R3, SCN5A, PGK1, KLRB1, CANX, USPL1, ANGPTL8, STEAP1,
CEP57, POLR1D, POLR2H, LSM3, EMP1, TUBA3E, HUNK, PSMB1, SERBP1, ARL6IP6, CARNMT1, TRAPPC5, CCDC178, LRRC45, HSPD1, MRPL39, MYG1, TMEM158, NCBP2, HS3ST3A1, PDP1, UBE2V2, EPOR, CD8B, ENO2,
CNP, TPH1, CCDC127, LTB4R2, LARGE2, ECE1, BTK, MRC2, RPS15, ST6GALNAC6, SPRED2, FCN1, HMGB2, EIF4A3, UBTF, PCDH7, FBLN1, GTPBP10, CPD, FAM3D, CMSS1, ATF1, DEPDC7, THG1L, ADAM2,
GNA15, RPS28, CFLAR, SOAT2, LIPE, ANGPTL2, PANX2, CKS2, C3orf38, KCTD4, STAT6, BRD10, JAG2, TPT1, DNAH17, TBL2, IGFBP3, RPS7, CLEC16A, ZNF365, TRMT112, GNAQ, RTEL1, WIPI1, RPS21,
RAD1, ZFP41, CHRM1, KPTN, RNF168, FTO, DPPA5, APOC4, NUDT1, CXXC4, GRP, FBXO45, NEIL3, LTF, SEMA4B, PCDH18, S100A8, ARRDC5, FRMD4B, DTL, ARHGDIB, RPS13, SLC3A2, RAD21, SMNDC1,
RPL38, COL28A1, WBP11, H4C2, CTSV, H2BC18, ZDHHC22, IFT56, RPS29, ZC3HC1, FAM221B, SOAT1, HELB, MRI1, RPL21, GABPA, DPY30, DTYMK, NLRC5, CLDN18, GAPDH, ANKRD34C, GSDMD, FAM131B, PPIA

Down-regulated or lower (300):
AAK1, ABHD11, ABHD12, ACADL, ADGRL2, AHCYL1, ALDH3A2, ALG5, AMMECR1L, AMN1, ANO6, APH1A, ARHGAP29, ARHGEF6, ARID4A, ARID4B, ARL5B, ASPH, ATF2, ATL2, ATP6V0E1, ATP8A1, ATP8B1, BAP1, BBLN,
BCAT2, BICD1, BLTP1, BNIP3L, BSPRY, C19orf53, C1orf52, C5orf34, C6orf118, C6orf120, C7orf25, CALCOCO1, CAPN7, CASP14, CCNDBP1, CCSER2, CD27, CDH11, CDR2, CERS2, CERS5, CFAP141, CFL2, CHID1, CIRSR,
CISH, CLCN4, CLK4, CLN5, CLTB, CMTM6, CNKSR1, COA5, COG6, CPEB1, CSNK2B, CSPP1, CTNS, CTPS2, CTSE, CTSS, DAB1, DAD1, DAPK1, DCAF10, DCDC2, DCTN3, DCTN5, DCTN6, DENND1B,
DGAT1, DIP2C, DLAT, DMXL1, DNAJC3, DTNA, DUSP1, DUSP22, ECI2, ECSCR, ELMO1, ELOVL7, EML5, EPB41, EPC1, EPHX4, ERBB3, ESD, ESYT3, F3, FAM107B, FAM8A1, FBXL3, FBXL7, FBXO4,
FGF7, FKBP11, FKBP15, FNBP1, FNDC3A, FYN, GADD45A, GALNT12, GATA3, GATAD1, GCA, GDI1, GHITM, GLO1, GMFG, GMPR, GNE, GOLGA4, GPATCH1, GPR22, GRAMD2B, GRB10, GRIP1, GYG1, HARBI1,
HAX1, HDAC9, HELZ2, HERC1, HIPK2, HLA-G, HSF5, HSPA2, HTR2B, HYPK, IFIH1, IFIT2, IGBP1, IKZF2, IL17RD, INTU, IP6K2, ITCH, ITGB6, ITIH2, JADE1, JKAMP, KDM6A, KIAA0232, KLHDC2,
KMT2C, KRT8, LCMT1, LRATD2, LRRC8B, LRRCC1, LRRIQ1, MAGEH1, MAPK1IP1L, MDP1, ME1, MIMS2, MISP, MOSPD1, MPST, MPZL1, MRPL33, MTFR1, MTUS1, MVB12B, MXRA8, MYDGF, MYH11, MYL6, MYL9,
MYO5B, NAA30, NCOR1, NDFIP2, NDST1, NEDD4L, NEDD8, NEURL3, NHSL1, NIPAL2, NIPSNAP3A, NLK, NMI, NPR3, NRDC, NUCB1, OCLN, PACRGL, PALS1, PDE1C, PDE3B, PDGFC, PFDN1, PHC3, PIAS2,
PIEZO2, PIK3R3, PKP2, PLCL2, PNPLA6, POLR2L, POSTN, PPARG, PPIC, PPOX, PPP1R9A, PRDX2, PSMB4, PSMB5, PSMB8, PSME1, PSME4, PTPRJ, PURG, RAB11A, RASA2, RASSF3, RCCD1, RERE, RFXAP,
RGN, RMND5A, RNF11, RNF14, RNF38, RUFY1, SBF2, SCEL, SCFD1, SCLT1, SDC4, SDF4, SEC61B, SENP6, SERP1, SFMBT1, SLAIN1, SLC30A7, SLC35F5, SLC38A6, SLC44A3, SMIM14, SNRPF, SNX14, SNX30,
SOCS4, SOWAHA, SPCS1, SPINT2, SPNS1, STRBP, SYAP1, SYNE2, SYNJ2BP, SYTL2, TCEAL8, TEC, TEX9, TFPT, TIMM17A, TIMM23, TM7SF2, TM9SF2, TMEM41B, TMEM65, TNNC1, TNRC6A, TNRC6B, TRIM6-TRIM34, TSC22D2,
TSPAN1, TSPAN5, TSPAN6, TTC19, TTC5, UBE2D2, UBE2D3, UBE2M, UBE2R2, UBP1, UBXN2A, UNC50, USP8, VEZT, VNN1, WDR45, WFDC2, WNK1, XAF1, YPEL5, ZMPSTE24, ZMYM5, ZNF583, ZNF704, ZSCAN30

Study: GSE37428
